SLC2A1
Homo sapiens, Enrichr library LINCS L1000 CRISPR KO Consensus Sigs

Set type: genes differentially expressed after knockdown, knockout, mutation or overexpression of the named gene
Resource: https://maayanlab.cloud/sigcom-lincs/#/Download

Up-regulated or higher (247):
DNAJB6, SPRR3, AKR1B10, FLI1, CASP10, RPS6KA5, CES3, IVNS1ABP, RASGRP1, KRT23, ADD3, ARL4A, ACYP1, ZNF117, INPP4A, CLCA2, MSANTD2, KCNJ2, AHNAK2, RUFY3, TCN1, NTS, RCAN1, TIAM1, APOD,
DCK, PLAC8, GLUL, APOBEC3A, FHL1, OPHN1, ADM, PAK1, FAP, KLF5, RGCC, GNAQ, EXOC5, MECOM, ADAM28, TFF1, MARCKS, PHACTR2, MRPS30, PRDX2, UBE2D1, NIPBL, MYCN, EMC2, IKBKE,
DKK1, C4BPA, ELANE, RHOB, FYB1, PPP4R3A, NCK1, ADAM10, TCF4, LAIR1, PNISR, TNFRSF17, SLIT2, TNFAIP8, LY96, PTHLH, WEE1, DMXL2, EPB41L3, PLPP3, GNAI1, KRCC1, DUOX2, PELI1, CD14,
BACH1, GPATCH8, KRT17, HEBP2, PUM2, MTCL1, FIS1, CHST15, GRIA2, FZD10, ACSL1, SOX11, ZNF22, KLF13, CKS2, DIPK1A, CASP2, TCERG1, MUC4, ALG8, HMGB1, PJA2, BAZ2B, SELENOP, ERAP2,
CDK5R1, PLCB4, TRIM22, PLK2, DST, UBXN4, VSNL1, SRSF1, FAM3C, MORC3, TBC1D9B, RHOH, MET, SLC6A14, EIF5, LTF, DICER1, PLPBP, SCD5, CEMIP, S100A9, ALDH1A1, F2RL1, MPP1, SCGB2A2,
SERPINA1, RSRC2, ACKR3, SKP2, ATP6V1C1, TP63, KRT6B, GCNT3, S100A12, MAFB, CASP1, ZNF638, CDCA4, LYZ, DSG3, JCHAIN, SCGB1D2, MGP, TIMP3, SPRR1B, SPINK1, OLFM4, PGF, SULT1C2, CEACAM5,
TMEM260, IMPA2, SPRR1A, SLC39A6, CEACAM7, KRT16, DDAH1, MYOF, CXCL13, MUC5B, DLG1, MZB1, LAMA2, CXCL14, SLC26A2, PELI2, KMT5B, ELP1, TXNIP, MYH10, TRAPPC8, MNAT1, SPRY1, ITGA6, AKR1C3,
SERTAD2, ANP32E, S100A8, MFAP5, SLC20A2, TLR4, CAV1, SFRP1, TMT1A, ZNF423, KRT15, TJP2, RGS5, KPNB1, SERPINB5, KRT6A, AKR1C1, HNRNPH2, CUX1, SCGB2A1, MTUS1, TFF3, RSF1, FBXW7, CPA3,
CLEC2B, MMP7, RBBP8, SEC14L1, ITGA4, CHST2, MAN2A1, CEACAM6, TRIM29, HK2, ANXA3, KLF4, PDE4DIP, PIGR, LEF1, AKR1C2, PTCH1, FUT8, MERTK, KRT5, MS4A1, BEX1, CANX, POU2AF1, FUCA1,
TBC1D1, CYTIP, HBB, NEFM, IFNGR1, SLAMF7, TNFSF10, F5, TSPAN7, ASXL2, EMP1, GPER1, CSTB, SLPI, IKZF1, ST6GALNAC2, PLXNC1, GIMAP4, CCN2, CAST, ATXN7, OLFM1

Down-regulated or lower (244):
SELENOW, HSPA1A, ISG15, RNF167, SLC4A3, ARHGAP6, AKAP12, TFPI2, ENO3, IFI44, TSPAN12, ANPEP, HSD11B1, FAM107A, ZNF331, RAMP1, MEIS2, PLP2, EMILIN1, MT1M, FOSB, FKBP10, STAR, BST2, NENF,
AMIGO2, IGFBP5, NETO2, CHAC1, SLC1A1, CRIP2, TNNT1, CD9, BCAM, ACAT2, IFIT1, GNG11, ITPR1, BCAP31, MLF2, CADM1, LCMT1, NPR1, NUSAP1, PPOX, SRPX, RAB29, AR, MAGEA3, SCML1,
JMJD6, CTSW, NBL1, ATP6AP1, LPL, KLK2, C1R, SLN, CHL1, ZFPM2, LAGE3, NINJ2, IL13RA1, MXRA7, PUF60, IRF7, UBR7, CDH2, SYNPO, TCIM, BAD, YTHDF1, LY6E, TRIM28, RBP1,
LTBP3, NVL, TMSB15A, AKR7A2, AQP3, MICALL2, COL9A2, NR2F1, TCF21, GATA4, NUDT4, GMPR, DHRS2, APOBEC3G, PRKCA, EIF1AY, DDX3Y, DFFB, MDK, PLD3, PPP1R13B, VCAM1, LGALS1, PHKG2, HERC6,
SERPINE2, DNALI1, CPM, MSMB, HS2ST1, CHMP4A, TCEAL2, TBL1X, VEGFA, RAB20, PIR, TSPAN8, WTAP, TGFBI, TRAF4, DDT, IGFBP2, FLG, TPM2, SGCE, TFRC, GATA6, WWTR1, NPTX2, CYB5A,
DHTKD1, NRP1, FOSL2, PPP1R16B, EIF5A, IFI6, PPDPF, KANSL2, FLNA, PRKD1, MX1, ABCC4, GPX1, KDM5D, SLC22A3, IFI44L, MLF1, WT1, CCNF, BAALC, ITM2C, PPP1R3C, SLC43A3, RNF114, RGS2,
MAOB, IFI35, JUNB, SERPINH1, BRINP3, DDX42, GGCT, KLHDC8A, CAMK2N1, PFKFB3, NUP85, IGSF3, P3H4, FTH1, SERPINB6, PRR13, FHOD1, SGCB, PRKAR2B, CHCHD7, ZYX, THAP11, TMX4, DLK1, JPT1,
LGALS3, EEF1D, PMEPA1, RAB13, KIF2C, DEGS1, SIK1, PRAME, DIRAS3, PDLIM4, PCOLCE2, SYBU, COCH, ADI1, NDP, NR4A1, POGLUT2, DHCR24, ACSF2, PTMS, NDUFA9, PON2, PRSS21, UCHL1, ZBTB16,
PCSK1N, SIM2, PHLDA2, PLGRKT, TUFM, DCXR, SORBS3, TPM4, ATF3, KLK3, RPS4Y1, MAPKAPK5, SSBP2, ALDH4A1, ALOX15B, GSTT2, KRT8, PDLIM2, MB, CDKN1A, CDKN2C, UROD, TMPRSS2, CYCS, FOXL2,
NAXD, KRT7, FSCN1, NEFH, COMT, DKK3, PDZRN3, HILPDA, SHC1, NPY, TGFB1I1, QSOX1, FASN, TEAD4, HERC5, GREB1, BCHE, BCL3, NARF
